Organism: Homo sapiens
Source: Harmonizome dataset RummaGEO Gene Perturbation Signatures
Set type: gene perturbation
Association: gene-gene perturbation associations by differential expression of genes across RNA-seq samples from NCBI GEO
Measurement: gene expression by RNA-seq

Increased expression (556):
AARS1, ABCA2, ABCB4, ABCB7, ABCC2, ABCG1, ACAA2, ACTL8, ADA2, ADAMTS10, ADAMTS2, ADCY7, ADD2, ADGRA2, ADGRD1, ADGRL4, AGAP2, AGO1, AKNA, ALDH1L1, ALDH1L2, ALPK2, ALX4, AMFR, ANK3,
ANKH, APCDD1L, APOB, APOBEC3C, APOBEC3F, APOL1, ARHGEF25, ARHGEF40, ARSA, ASTN1, ATP9A, ATXN1, AVPR1A, B4GALNT1, BCAN, BCKDHA, BET1L, BMP1, BMP7, BNC2, BRD3OS, BST2, BTBD17, BTG2, C11orf21,
C14orf132, C1QTNF6, C1RL, C2orf78, C5orf58, CA12, CACNB3, CALHM2, CCDC152, CCDC33, CCDC63, CCDC71L, CCDC80, CCN4, CCNB3, CCZ1B, CD109, CD151, CD24, CD276, CD4, CD5, CD79B, CDHR1, CDKN2A,
CEP170B, CEP70, CES2, CFHR4, CHD4, CHI3L2, CHID1, CHRFAM7A, CHRNA9, CLEC2D, CLEC2L, CLSTN3, CNIH3, CNOT11, CNOT12, CNRIP1, CNTN3, CNTNAP3B, CNTNAP4, COL1A1, COL4A1, COL5A3, COL6A1, COX10, CPE,
CPNE2, CPT2, CRAT, CRIP2, CRTAP, CSAG1, CSAG3, CSMD1, CSTA, CTSB, CTSZ, CXCL12, CXorf49B, CXXC5, CYP27C1, CYP4F2, DCAF4L2, DCT, DDR1, DDR2, DDX18, DDX53, DES, DHRS2, DISP3,
DKK3, DLX6, DNAH8, DNAJC22, DPT, DPYSL3, DZIP1, EBF1, ECM2, EDA2R, EEF2, EFNB1, EGFLAM, EIF2S3, ELFN1, EMC1, ENKD1, ENPEP, ENTHD1, ERAP2, ERG, ERMP1, EVA1B, FAM120AOS, FAM167A,
FAM178B, FAM229B, FAM43B, FAM90A1, FAR2, FAT2, FBLN1, FCRLA, FGA, FGD5, FGFR3, FHAD1, FHDC1, FKBP10, FLII, FMR1NB, FOCAD, FOXD1, FOXF1, FSCN1, FSD1, FUBP1, FUOM, FURIN, FYN,
FZD7, GAGE1, GAGE12J, GAGE2A, GALNT2, GALNTL6, GAP43, GASK1A, GATA4, GBA3, GGT7, GLI1, GLI2, GLMN, GNAO1, GNG2, GOLM1, GPC1, GPRC5C, GRIA2, GSN, GSTO2, GTPBP2, GTSF1, GYG1,
GYPC, H2AC25, H2BC9, HAND2, HECW2, HENMT1, HHIPL2, HIP1, HMGCL, HMMR, HMX2, HORMAD1, HOXA1, HOXA10, HOXA3, HOXA4, HOXA5, HOXA9, HOXC10, HOXC11, HOXD10, HOXD11, HOXD13, HOXD9, HPSE2,
ID1, ID3, IER5L, IFNGR2, IFT70B, IFTAP, IGFBP2, IGSF3, IL13RA1, IL21R, IL32, INTS1, IRAG2, ITGA11, ITGA5, ITM2C, KCND2, KCNG1, KCNH2, KCNMA1, KCTD15, KIAA0319L, KIAA1217, KIAA1549L, KIF1A,
KLHDC7B, KLHL13, KLHL9, KLK2, KRT75, LAMB1, LAPTM4B, LHFPL3, LHX1, LHX8, LIN28B, LITAF, LNP1, LOC102724560, LPCAT2, LRTOMT, LTBP3, LUZP4, MAGEA1, MAGEA11, MAGEA12, MAGEA4, MAGEA9B, MAGEC1, MAGEC2,
MANBA, MAPT, MEGF8, METAP1, MEX3A, MFHAS1, MFSD11, MGMT, MKRN1, MLANA, MLLT11, MMP12, MMP17, MMP2, MPPE1, MRC2, MRGPRE, MTA1, MTMR9, MXRA8, MYORG, NALF2, NBPF4, NCAM1, NCKAP5L,
NCR3LG1, NCSTN, NDN, NDRG2, NDUFB5, NDUFB9, NEFL, NEFM, NETO2, NFE2L1, NIPSNAP1, NKX2-2, NKX2-6, NLRX1, NPC1L1, NPFFR2, NREP, NRIP3, NSMCE2, NTN1, NUCB1, NXF2, NXF3, OLFM1, OPRK1,
OR2W3, OR3A1, OR4M1, OR51B5, OR56A3, ORAI2, ORC3, OXGR1, P2RX6, P3H3, P4HA2, PAGE1, PAGE2B, PAQR8, PAX3, PBXIP1, PCDHA4, PCDHB16, PCDHGB4, PCDHGC3, PCDHGC4, PCDHGC5, PCED1B, PCK2, PCOLCE,
PDGFRA, PDGFRB, PDPN, PDZD4, PFN2, PGAP4, PGRMC1, PHF21B, PHGDH, PIEZO2, PIP5KL1, PKD1, PLA2G3, PLBD1, PLCXD1, PLEKHF1, PLOD1, PLOD3, PLPP6, PLPPR3, PLXND1, PM20D1, PMEPA1, PNKD, PNMA5,
POGLUT2, PON2, POPDC1, POTEE, POU4F1, PPIC, PPIP5K1, PPP1R13B, PPP1R16B, PPP1R3C, PPP1R9B, PRAG1, PREX1, PRSS2, PRSS21, PSIP1, PTCHD3, PTGFRN, PTPN20, PTPRD, PTPRS, PTPRU, PXDNL, RAB6B, RAB7B,
RAP1GAP2, RARRES2, RARS2, RBM46, RCN1, RCOR2, RERG, RFLNB, RHOB, RHOXF2, RIMS3, RIPPLY2, RNF157, RNF17, RNF187, RNF212, RNFT1, RPL10L, RPN1, RUNX3, RWDD2B, RXFP1, RYR2, SALL1, SBSPON,
SCARB1, SCART1, SCN2A, SEL1L3, SELENBP1, SEMA4F, SEPTIN6, SERPINA3, SERPINE2, SERPINH1, SH3BP5, SH3KBP1, SH3PXD2B, SH3TC1, SIRT3, SLC12A8, SLC16A1, SLC19A1, SLC22A17, SLC25A37, SLC25A43, SLC6A16, SLC6A8, SLC7A8, SLC9B2,
SLCO6A1, SMARCC2, SMOC1, SMOX, SMUG1, SNCA, SNRPN, SNURF, SOBP, SOX30, SPAM1, SPARC, SPATA22, SPATA31C2, SPECC1, SPESP1, SPMAP2, SQLE, SREBF1, SSBP2, SSX1, ST13, ST3GAL2, ST3GAL5, STC2,
STK32B, STRA6, STXBP6, SUMF1, SUN2, SUSD4, SV2A, SYNGR4, SYT13, TAGLN2, TBC1D16, TBX10, TBX3, TCF7L2, TCTN1, TDRD15, TDRD9, TEX13A, TEX13C, TGFB1, TGFBI, THBS3, THPO, THSD7B, THY1,
TIMMDC1, TMEM200A, TMEM231, TMEM255A, TMEM268, TMEM63C, TMSB15B, TMSB4X, TMT1A, TMT1B, TNFRSF8, TPGS2, TRAF3IP2, TRDN, TRIM7, TRO, TRPM6, TRPV2, TSHZ3, TSKU, TSPAN32, TUBA3C, TUBA3E, TUSC3, TWIST1,
TWIST2, TYW2, UBL4A, UBXN10, ULBP1, ULK1, VASN, VCX, VCX3A, VPS39, WASF1, WASHC5, WT1, XAGE5, XG, XPC, XYLT2, ZC4H2, ZDHHC12, ZDHHC23, ZFP57, ZIC1, ZIC4, ZMYM3, ZNF229,
ZNF280A, ZNF334, ZNF532, ZNF70, ZNF883, ZP3

Gene list: GSE148657_3_v_1_cd44_human
cd44 wt mda mb 231 rep cell line breast cancer status wild type vs cd44 ko hs578t rep cell line breast cancer status knockout (RummaGEO, )
Study: GSE148657
Link: https://rummageo.com/term-search?q=GSE148657
